# DOCK2

Organism: Homo sapiens
Source: Harmonizome dataset LINCS L1000 CMAP CRISPR Knockout Consensus Signatures
Set type: gene perturbation
Association: gene-gene associations by differential expression of gene A following perturbation of gene B
Measurement: gene expression by L1000 assay

dedicator of cytokinesis 2. The protein encoded by this gene belongs to the CDM protein family. It is specifically expressed in hematopoietic cells, predominantly in the peripheral blood leukocytes, and is involved in remodeling of the actin cytoskeleton required for lymphocyte migration, through the activation of RAC. Mice lacking this gene show a severe impairment in the migration and homing of lymphocytes. These mutant mice also exhibited long-term survival of allografts, suggesting that this gene may be a target for controlling transplant rejection. [provided by RefSeq, Oct 2011] (NCBI Entrez Gene Database, 1794)

Increased expression (249):
SSBP2, MAP7, LCN2, RPS4Y1, TMEM158, EIF1AY, KDM5D, LTF, FGFR3, CRYM, CA12, OLFM4, PLBD1, LOXL1, IGFBP2, MEIS2, PCP4, NMU, IDH2, FST, NR2F1, BLNK, CDC42EP3, MSMB, MMP9,
MLF1, GARS1, SOX9, SRC, G6PD, SERPINE2, BASP1, ZFP36L1, SLC44A4, PRG2, DACH1, AUTS2, PDZK1IP1, RNASE6, CYBRD1, EHF, ACP3, PDGFC, HOXB2, CDS1, CAMP, SOSTDC1, RAPSN, EMX2, DDX3Y,
HS2ST1, BCL11A, TSPYL5, BIRC5, CHKB, PPP1R3C, SERPINI1, S100A9, ATP6V1D, CRISP3, HTRA1, IMPA2, ADO, ALDH3A2, LGALS2, AKR7A3, AZGP1, CRABP2, MSMO1, ENC1, PTK2B, RNF43, PRKACB, CSTA, MYB,
PEA15, IGLL1, DIPK1A, CYFIP2, TPSAB1, NEBL, CD52, UBE2M, PLPP3, EXPH5, PPP2R1A, AKR7A2, ASB13, NME4, GPM6A, BCL7A, NQO1, SNCA, NUPR1, FXYD2, CBFA2T3, PRUNE2, NT5DC2, TRIM28, RTN3,
FCER1A, MYCL, PKM, QPCT, HMGA1, SRD5A1, NAPA, MLPH, CNN1, TACSTD2, TM7SF2, DGKZ, KLK5, PLA2G4A, FLRT3, CLDN3, BCAT2, SLC39A8, TUBA1A, NOTCH1, TGFB1, PDLIM7, TCL1A, CPA3, NXN,
P3H2, ENG, ZSCAN18, GSTP1, RNPS1, ACTN1, CD40, BSPRY, FOLR1, IQCE, NADK, DHCR7, NUCB1, SORT1, STAT3, RAB25, PRKAR2B, LMNB2, PPP3CA, TMEM131L, CTBP2, ITGA2B, NYNRIN, ATP2A3, WFS1,
NPR3, IFT57, MAP3K5, MEIS1, PLEKHF2, SHB, VASP, CPB1, PLD3, YKT6, FASN, CYP1B1, SPRY1, NIBAN1, BAX, ARMCX2, NUSAP1, MSLN, HBD, MAD1L1, RAB3B, CENPU, H2AX, TYMP, EPHA4,
CAPG, TMSB15A, POLD2, FAM171A1, ANPEP, PTPA, MGAM, PRSS8, JCHAIN, DUSP1, PSMF1, H2AZ1, SPINT1, LSS, LMNB1, EHD2, GSDME, KLK8, FJX1, CAPN1, ITGA8, ICA1, TBC1D8, CELSR1, RTN1,
NIP7, YARS1, IFT122, BLVRB, ARF5, ALDH3A1, WT1, MRTFB, ATP6V0D1, LRBA, LBR, CD82, MSRB1, CLIP2, FBXL7, COL1A2, CPE, GALNT7, SMTN, ATXN10, PGC, CCNB2, PDGFRA, ELN, INSM1,
ELF3, POLR2L, POMZP3, GCA, KRT19, TLK2, RAD23B, NELFB, GAS1, PRPF4, B3GNT2, SH3BGRL, SMARCD2, ALCAM, TCF21, SPAG16, FGR, ADAM9, NSMF, CBS, SPON1, FAIM, ZNF264, SMG7

Decreased expression (249):
XIC, IFI27, XPO7, CXCL8, HSP90AA1, EIF5, IFI6, IFI44L, SLC39A14, TNFRSF10B, RBM34, GOLGA8A, FKBP11, S100A10, MIR22HG, SMC1A, ARHGEF6, ZC3HAV1, ISG15, ABCA8, MT1X, SLC30A1, MAFB, OPHN1, HSPA1A,
DMAC2L, SCD5, CALCA, PLS3, PLP1, PLAAT3, MT2A, HSPB8, PTCH1, HSPB1, FCGR3B, MTUS1, PNISR, MT1H, EIF2S3, FGF13, GZMA, MYBPC1, OGT, CAV1, MSX1, BEX1, ITPR3, SARAF, COL11A1,
ABCG2, CD55, IFIT1, MFSD1, CMAHP, ANO1, RNF128, HMBOX1, FABP4, SLC20A1, KDM5A, SERPINA3, CEBPB, DCHS1, PCSK5, TMBIM6, TAC1, GBP2, HSPA6, RSRP1, MX2, LRP4, MT1G, SLC6A14, MCM2,
TENT5A, MAGEA3, MYOT, MERTK, HSP90B1, F13A1, EDNRB, DDIT3, ASS1, GOLGA8H, MAGEA12, MKNK2, SYNE3, CCN3, THBD, TCIM, TAX1BP1, EGR3, PARP4, PLIN2, ERGIC2, CLDND1, ADGRG2, CDKN1A, FNDC3B,
S100B, PMP2, TMEM100, CCNA2, PAN2, PKD1P1, TRIM22, LBH, CASP2, TBX3, F3, NPIPA1, MXRA5, CANX, TTN, LYST, EGR1, RAB29, GAP43, CALCB, MCL1, VEGFA, KDM6A, COQ8A, FGF1,
NKG7, CASP7, DKK1, NCOA2, IFIT3, GRK5, KRT14, MRPS28, RPL10, STOM, LGALS13, DTNA, POU4F1, OFD1, PSMA7, USP9X, HBEGF, ZFC3H1, HMOX1, DNAJA1, PLK1, IFI44, SOX10, PURA, GZMH,
RUNX1T1, CLEC2B, GLA, SERPINA5, MIA, HSD17B2, XAF1, SLC35G2, MT1M, SRSF5, MT1F, PMAIP1, TSPAN7, ABCB1, C6orf62, PPP2R2A, DDX3X, SLC26A2, PNN, EEF1A2, PRDX2, CDO1, RGS16, GNLY, MYO1B,
SPTBN1, ADM, EMP1, SLC2A5, CRYAB, PSMD10, UBE2B, PGF, DUSP4, MT1E, DDX21, GRAMD2B, DUSP6, REEP5, CEACAM7, ARL6IP5, CD163, PIEZO2, TUBB2B, VAMP1, FMOD, MT1HL1, CNPY2, RSAD2, BAG3,
ITGAV, SAMD4A, PRKCH, CTNNA2, G0S2, ASAP1, DNAJB9, PRNP, FABP1, TRAM1, YTHDC2, POP5, MX1, NEAT1, CFD, SNHG32, DNAJA3, TMEM59, TNNC1, MRPS33, DMTF1, BTN3A1, ATF3, PRRC2C, SERPINA1,
CAPN2, IFIT2, HSPH1, FGB, COL14A1, ID3, TSPAN3, DDX17, RCAN1, MEG3, SYNM, ZMYND8, ARMCX3, CDC42SE1, CYP1A2, SSR4, MAGEA1, TLR4, KLHL41, LRRFIP1, MED1, AIM2, ACTA1, ADAMTS5

Link: https://ncbi.nlm.nih.gov/gene/1794
